Organism: Homo sapiens
Source: Enrichr library LINCS L1000 Chem Pert
Set type: genes differentially expressed after treatment with a drug or compound
Resource: https://clue.io/

Up-regulated or higher (94):
ADAMTS1 ADD3 AKR1B1 ALDH1A3 AMFR ASPN ATP10B AXL CADM1 CALD1 CCN2 CDC42 CDK2AP1 CKB CLEC2B COG5 CRYAB CSRP2 CTSO CXCL12 CXCL9 CYBRD1 DDX3Y EIF1AY EPHX1
EREG F2R FGFR3 FHL1 FOSB FOXF1 FSTL1 GALNT12 GBP1 GPM6A GPX1 GSN GSTM3 GSTP1 HOMER2 IFT57 IGFBP7 ITGB5 ITGBL1 ITPRID2 KCNJ2 KIAA0485 LAGE3 LIMCH1 LRBA
LTBP1 MALL MAN2B1 ME1 METRN MSN MT1F MYLK NR3C1 OLFM4 PFKM PLAT PLPP1 PLS3 PLVAP PRKAR2B PSAT1 PSPH QDPR REEP5 RGS5 RPS4Y1 SEL1L3 SERPINE2 SERPING1
SKIC8 SLC16A1 SLC26A3 SPINK2 SPRY4 STAT1 STC1 STIMATE STK39 TCEAL9 TCF4 TIMP3 TMEM47 TPM1 TSPAN4 TTC3 UCHL1 UQCRQ VIM

Down-regulated or lower (71):
ADM, ARHGEF3, ATP1B1, BAG3, CCNA2, CD58, CDC20, CDKN1B, CEBPB, CEP57, CHERP, DDX39A, DHRS2, DLK1, DNAJB1, EIF5, GATA3, GINS1, GRWD1, HLA-DPA1, HSPA6, HSPA8, IDI1, IER3, IER5,
KIF14, KPNA2, KRT14, KRT17, KRT19, KRT23, KRT6B, LPAR6, MAFF, MCM10, MELK, MREG, MYBL1, NOP56, NR2F2, NUP62, NXT1, OPN3, PARP2, PCNA, PFKP, PHF20, PLIN2, POLE2, POP4,
RAE1, RPP38, SFN, SOX4, SPDEF, SPINK1, SUV39H1, TACC2, TACSTD2, TES, TFAP2C, TIMM9, TOB1, TSPYL5, TUBB2A, TXLNA, VAMP8, XBP1, XIST, ZFP36L2, ZNF395

Gene set: LJP008 MCF7 24H-CGP-60474-10
